Organism: Homo sapiens
Source: Enrichr library HDSigDB Human 2021
Set type: gene signatures collected for Huntington's disease research
Resource: https://www.hdinhd.org/

Genes (196):
ACADM, ACY3, ADCY6, ADSS1, ALDH1A1, ALK, ANGPT1, ANKRD13A, ANXA11, ARL10, B3GALNT2, BCL2L14, C1QL4, CAPN15, CARHSP1, CASKIN2, CBX7, CCHCR1, CD82, CDKN1B, CFB, CHDH, CHP2, CIRBP, CNKSR3,
CNOT12, COL11A2, COL28A1, COL9A2, CPB1, CPOX, CPXM2, CYB5D1, CYTH1, DDX60, DENND2B, DMRTA1, DPF1, DR1, DUSP3, DYNLL2, E2F2, EDA2R, EFNB3, EFS, EIF4EBP2, ELP3, EMX1, ENC1, EYA4,
FAM120C, FBXL19, FCRL6, FGD3, FGFR4, FKBP9, FOXO4, FRAT1, FRAT2, FUS, GALK1, GALNT10, GALNT2, GALNT4, GALNT6, GLT1D1, GNAI1, GREB1, GTPBP2, HHIPL1, HIP1R, HMGB1, HSPA1L, ICAM5, ID1,
IFI35, IFIT3, IL12RB1, IL17RB, INKA2, IRF9, ITGB3, ITPRIPL1, KCTD14, KHNYN, KLF13, KLHL21, KLHL28, KLHL35, LCTL, LIN28A, LIX1L, LRCH4, LRRC43, LZTS2, MAN1B1, MEGF8, MEIOSIN, MOAP1, MPP2,
MTA2, NAALADL2, NIPAL3, NSG2, NUDT21, NUP188, OTUD7B, P2RX7, PAM, PAX5, PCDHGA6, PDCD11, PDK4, PIEZO2, PLA2G5, PLD6, PLXNB3, POC1B-GALNT4, POU3F4, PPIE, PPP1R3E, PROB1, PRR23A, PRR23B, PRR23C,
PTGFRN, PTN, PWP2, PXDN, QTRT2, RAB27A, RBM12B, RCC1, RCCD1, RGS14, RHPN2, RHPN2P1, RING1, RNF43, SACK1B, SCN2B, SELENOV, SEPTIN2, SERPINA7, SFT2D2, SHQ1, SLAMF7, SLC13A5, SLC27A6, SLC2A9,
SLC30A8, SLC45A3, SLC4A2, SLFN12, SLFN12L, SMOC1, SMPDL3B, SNX11, SOCS7, SPINT2, SRPX, SRSF5, SSTR1, TAP2, THBS3, THEMIS, TJP3, TMC3, TMC6, TMCC3, TMEM170A, TMEM74, TMEM79, TMPRSS11D, TMPRSS5,
TNFRSF13C, TNFSF9, TNS3, TRIM56, TRIM7, TRPM1, TRPV4, TSPAN15, TTC21A, UBE2I, UXS1, VASH1, VAT1, VGLL4, WDFY1, YAP1, ZBTB8B, ZFYVE1, ZGPAT, ZNF483, ZSCAN10

Gene list: Up-regulated Genes In Pons Of YAC84Q Tg(hATXN3) Mice GSE117605
Study: GSE117605
